Organism: Homo sapiens
Source: Enrichr library LINCS L1000 Chem Pert Consensus Sigs
Set type: genes differentially expressed after treatment with a drug or compound
Resource: https://maayanlab.cloud/sigcom-lincs/#/Download

Up-regulated or higher (248):
ABCB1, ABCC2, ABCG2, ABHD3, ABHD4, ADM, AHSA1, AKR1B10, AKR1C1, AKR1C2, AKR1C3, ALDH1A1, ALDH3A1, AMACR, ANXA1, APOC1, AQP3, ARC, ASF1A, ASNS, ATF3, ATP1B2, BAG3, BAMBI, BBOX1,
BCAS2, BHLHE41, BLMH, BLVRB, BMP7, C1QA, C1QB, CA2, CACYBP, CBR1, CBR3, CCT4, CCT5, CD163, CD200, CDO1, CENPX, CHAC1, CHI3L1, CHI3L2, CHL1, CHORDC1, CLCN3, CLDN10, CLTB,
CLU, CNOT4, CRELD2, CRYAB, CSRP2, CTH, CX3CR1, CXCL5, CXCL8, CYB5R1, DDIT3, DEFB1, DENND1B, DIO2, DKK1, DNAJA1, DNAJB1, DNAJB2, DNAJB4, DNAJB6, DNAJB9, DNAJC2, DOK5, DSG3, DUSP2,
DYNC1I1, DYNLL1, EAF2, EDN3, EIF5, EMC3, EMX2, FABP5, FABP7, FCGBP, FOS, FTH1, FXR1, G6PD, GABPB1, GADD45A, GADD45B, GCLM, GGH, GLRX2, GPM6B, GPX2, GSR, GULP1, HBD,
HERPUD1, HEY1, HLA-DQA1, HMGCS1, HMOX1, HSP90AA1, HSP90AB1, HSPA1A, HSPA1L, HSPA2, HSPA4L, HSPA5, HSPA6, HSPA8, HSPA9, HSPB1, HSPB8, HSPD1, HSPE1, HSPH1, HTATIP2, ID1, ID3, IER5, IFRD1,
JMJD6, JUN, KEAP1, KLHL21, KRT16, KRT5, KRT6A, KRT6B, LRIF1, LSG1, LTF, LYPD1, LYPD3, MAFB, MAFG, MAOB, ME1, MFAP3L, MLLT11, MMP7, MRPL18, MS4A6A, MSRB1, MSX1, MT1M,
NAA16, NEFM, NKX3-1, NMRK1, NMT1, NQO2, NRCAM, NRIP3, NSFL1C, NUDT9, NXF1, NXT2, ODC1, OSER1, PERP, PFDN4, PI3, PIR, PLBD1, PLK2, PMAIP1, PON2, POPDC3, PPP1R15A, PRAME,
PRDX1, PSMA1, PSMA3, PSMB7, PSMC2, PSMC6, PSMD14, PTGES3, RAB5IF, RAE1, RBM34, RGS2, RHCG, RPP40, S100A7, S100A8, S100A9, S100B, S100P, SAT1, SDF2L1, SEL1L3, SERPINB4, SERPINB5, SERPINH1,
SH3BGR, SLC30A1, SLC31A1, SLC35B1, SLC3A2, SLC7A11, SLCO2B1, SLPI, SMOX, SNX3, SOD1, SPARCL1, SPR, SQSTM1, SRGN, SRPRB, STIP1, STX18, TALDO1, TBPL1, TCN1, TCP1, TDP2, TGFBI, THBD,
TMEM268, TNFSF10, TRIM16, TSPAN7, TTC1, TUBB2A, TXN, TXNDC9, TXNL1, TXNL4B, TXNRD1, UCHL1, UFD1, UGDH, VSIG4, WIF1, WNT5A, XBP1, ZC3HAV1, ZIC1, ZNF274, ZNF394, ZNF473

Down-regulated or lower (247):
PDE1A, APOD, NEK2, LAMB1, FST, VCAN, IFITM1, SPTAN1, SPARC, TIMM9, CD36, DGLUCY, NFKBIA, CHRDL1, TMEM123, GPX4, HIP1R, TFF3, BTBD3, IPO5, NPY1R, CCNA2, SEC23A, PBX3, CDCA4,
DPYSL3, RAB38, DDHD2, SEMA3A, ACTN4, PAXIP1, NREP, CDC20, KCNE4, NPY, CCL20, LRBA, LSS, HNRNPR, TGFB1, CCP110, NDN, TUBA1A, PAQR4, SORL1, TIPARP, PSRC1, ADGRE5, AURKB, SOX4,
PLAT, CDKN1B, CDK18, HMGA2, PEG10, CCNF, ARMCX2, TOX3, KCNK3, AURKA, DPM3, FAM120A, FHL1, RHOBTB3, WASF1, EXT1, ESPL1, NNT, CCNG1, UBE2G2, PTTG1, BUB1, ZCCHC24, NRGN, CYFIP2,
BCL7A, SNX1, PER1, CHD4, CCDC69, ESRP2, INSIG1, ITGA3, RAB11FIP1, ADCY9, DPT, LMNB2, IFI16, ASCL1, FLNB, ENPP2, DHRS1, SRPX, SPTSSA, ETS2, KIF4A, IMPDH2, IL1A, FAM13A, G0S2,
CDC25B, CKB, MYB, TXNIP, BCAT2, INPP5A, HMGB3, WASHC4, MFAP5, TJP3, PCP4, FNBP1, IGFBP5, ALCAM, GRB14, ARHGAP29, CRIP1, RFTN1, VPS26C, NKX2-1, ZNF451, TFF1, PDGFC, CHSY1, CAV1,
NFIL3, ADO, ZNF395, TNS3, ACSL1, PSD3, OAS3, GAS1, CREBZF, ADH1B, CRIP2, HMGN4, ZCCHC14, MX1, TIMP1, ADD3, TMPRSS3, PIP, STX2, SOBP, MYBL1, DUSP4, SUV39H1, BST2, KIF20A,
INSR, AREG, ENPP4, GATA6, GPSM2, TMEM165, SUN1, TGFBR3, NAV2, AKR7A3, GSDME, TMEM63A, NIPSNAP2, LGALS1, SFRP1, MXRA7, HOPX, NBPF10, IFITM2, PNMA2, CLDN3, FEZ1, ERBB2, TNS1, MMP2,
DHCR24, SCNN1A, VEGFC, APOLD1, BNIP3L, TOP2A, IFITM3, CPOX, FUBP1, FARP1, HMG20B, PIP4K2B, THBS1, IARS2, LPCAT1, PLIN1, PRKAR1A, CIRBP, PTGIS, THY1, DCPH1, GREM1, IRS1, ITGA5, NFIB,
HGSNAT, COL4A3, MX2, IL1RN, COL14A1, CCND2, DRAM1, SDC2, MAD2L1, ADARB1, TPM2, SMAD3, FUCA1, CILP, ZBED2, LIMA1, NXN, TPPP3, FOXN3, ZBTB18, TGFB1I1, LRIG1, AKR7A2, LUM, CCNB2,
ALB, LGALS3BP, CCDC85B, ADIPOQ, CALD1, SDC4, DMXL2, TNC, MN1, SEPHS1, PXDN, GSTM3, NOTCH2, PTGS2, CEBPD, PLK1, PBX1, STUB1, EREG, LY6E, TKTL1, SH3BGRL

Gene set: Manumycin-A
